CPC013 HEPG2 6H-s1455-10.0
Homo sapiens, Enrichr library LINCS L1000 Chem Pert

Set type: genes differentially expressed after treatment with a drug or compound
Resource: https://clue.io/

Up-regulated or higher (44):
ADAMTS8, ADGRB1, AKAP13, ALDH6A1, ARID4B, ATF4, ATF6, ATG9A, BAHD1, CALD1, CALY, CCHCR1, CD33, CDK1, CDK10, CENPN, COL5A3, CPLX2, CPNE6, CREB3L1, DLGAP1, DOCK1, DSP, ECEL1, ELK4,
ERVMER34-1, FBXW10B, GABRA6, GABRG2, GM2A, HEMK1, HTR3A, KAT7, LAGE3, MIF, PRY, PYGL, SATB1, TM9SF3, WASHC3, ZDHHC6, ZNF862, ZXDB, ZXDC

Down-regulated or lower (39):
- AGL (amylo-alpha-1,6-glucosidase and 4-alpha-glucanotransferase)
- ANGEL2 (angel homolog 2)
- CAPN10 (calpain 10)
- CARMIL1 (capping protein regulator and myosin 1 linker 1)
- CASP1 (caspase 1)
- CCL5 (C-C motif chemokine ligand 5)
- CDH6 (cadherin 6)
- CHERP (calcium homeostasis endoplasmic reticulum protein)
- CLIP1 (CAP-Gly domain containing linker protein 1)
- COPB2 (coat protein complex I subunit beta 2)
- CR2 (complement C3d receptor 2)
- CRTAP (cartilage associated protein)
- CRYZ (crystallin zeta)
- DCP1A (decapping mRNA 1A)
- DECR2 (2,4-dienoyl-CoA reductase 2)
- DPT (dermatopontin)
- EPHA3 (EPH receptor A3)
- EPHA7 (EPH receptor A7)
- FKBP4 (FKBP prolyl isomerase 4)
- GALR2 (galanin receptor 2)
- GZMK (granzyme K)
- HDLBP (high density lipoprotein binding protein)
- HLA-F-AS1 (HLA-F antisense RNA 1)
- HOXD11 (homeobox D11)
- ICOS (inducible T cell costimulator)
- KCNJ1 (potassium inwardly rectifying channel subfamily J member 1)
- KIRREL1 (kirre like nephrin family adhesion molecule 1)
- KYAT3 (kynurenine aminotransferase 3)
- NCK2 (NCK adaptor protein 2)
- NPAS2 (neuronal PAS domain protein 2)
- NR4A3 (nuclear receptor subfamily 4 group A member 3)
- NRXN2 (neurexin 2)
- OR10J1 (olfactory receptor family 10 subfamily J member 1)
- PPP2R3C (protein phosphatase 2 regulatory subunit B''gamma)
- SCCPDH (saccharopine dehydrogenase (putative))
- SH3BP5 (SH3 domain binding protein 5)
- SKP1 (S-phase kinase associated protein 1)
- TRMT5 (tRNA methyltransferase 5)
- ZNF669 (zinc finger protein 669)
